Organism: Mus musculus
Source: Enrichr library RNAseq Automatic GEO Signatures Mouse
Set type: genes differentially expressed between conditions of a GEO RNA-seq study

Up-regulated or higher (250):
2900026A02Rik, Acd, Acsl4, Adar, Adcyap1, Adgra1, Agap2, Ahdc1, Alcam, Aldh18a1, Amot, Ankrd34c, Ap2b1, Apold1, Arf6, Arhgap36, Arhgef11, Armcx2, Armcx3, Asic2, Asphd1, Ass1, Atp2a2, Azin1, B4galnt1,
BC005537, Bdnf, Bhlhb9, Brd2, Brinp1, Bscl2, C2cd2l, Cd68, Cdk11b, Cdk12, Cdkn1a, Cemip2, Chpf, Chst8, Cited1, Cited2, Clstn3, Cltc, Cnksr3, Coro1a, Crem, Crh, Cry1, Csnk1a1, Dcun1d5,
Dhx9, Dlgap4, Dnajb5, Dok5, Dpp9, Dsel, Dtx1, Dusp1, Dusp14, Dusp4, Dxo, Dync1h1, Dyrk1a, Eef1a2, Efna5, Egr1, Egr4, Eif4g1, Eif4g3, Elp1, Ercc1, Fam167a, Fam43a, Fbrs, Fbxw7,
Fgd1, Fibcd1, Flywch1, Fndc9, Fos, Fosb, Fosl1, Fosl2, Fstl5, Galnt17, Galr1, Rgs16, Gem, Gfm1, Gm10221, Gm13889, Gm6210, Gm9299, Gpat4, Gpbp1, Gpr158, Gpr17, Gpr3, Gprasp1, Gprasp2,
Grik5, Grin1, Hapln4, Hba-a1, Hba-a2, Hbb-bs, Hbb-bt, Hcfc1, Hmga1, Homer1, Hs3st2, Hspa1a, Hspa4, Hunk, Ier3, Ifrd1, Ints1, Ints3, Irf2bpl, Irs2, Ism1, Jun, Junb, Kcnc1, Kcnf1,
Kcng4, Kcnh2, Kcnj3, Large1, Larp1, Lars2, Lhx1, Marchf4, Mib2, Midn, Mindy1, Morc2a, Myh9, Ncs1, Nefl, Nefm, Nlgn2, Nms, Nmur2, Nop53, Npas4, Nr4a1, Nr4a2, Nr4a3, Nrxn2,
Nrxn3, Nts, Ociad2, Ogdhl, Osbp2, Pabpc4, Pak6, Pcdh17, Pcdh19, Pcsk1, Pcsk2, Peg10, Per1, Pik3r3, Pitpnc1, Pld3, Plk2, Pnma8b, Ppp1r10, Ppp2r5b, Ppp6r1, Prdm12, Preb, Prepl, Prpf8,
Prrc2c, Raly, Rasd1, Rbbp6, Rbm39, Rcc2, Rgs20, Rnf183, Rorb, RP23-328F3.4, Rptor, Rrad, Rragb, Rras2, Rrp12, Rtl5, Scrt1, Sema4d, Sertad1, Sez6l, Sez6l2, Sh3bp4, Shc3, Shc4, Shisal2a,
Slc25a22, Slc25a25, Slc27a4, Slc32a1, Slit2, Smyd4, Sorcs3, Spry2, Sptan1, Srrm2, Srrm4, Srxn1, Supt6, Sv2a, Taf7, Tafa2, Taok2, Tfip11, Tigd2, Tinf2, Tle4, Tmem163, Tnfrsf12a, Tnr, Top2b,
Tor1aip2, Tpbg, Trim8, Trip12, Tro, Tsc22d1, Tsc22d2, Tuba1a, Tuba4a, Tuba8, Tubb5, U2af2, Uba1, Ubl3, Ubn1, Usp29, Utp4, Vgf, Whrn, Ypel4, Zdhhc14, Zdhhc5, Zic2, Zrsr2-ps1, Zxda

Down-regulated or lower (250):
Gm11407, Foxf2, Fbxw2, Ccp110, Gpr37, Adam32, Tulp1, Rcan3, Purb, Prr16, Rab31, Synb, Cxcl12, Haus2, Cdr1, 1600014C10Rik, Zfp36l1, Plin3, Ints6l, Shtn1, Trim59, Gm17132, Wbp1l, Rnpc3, Rcor3,
Rnf141, Carhsp1, Tspan2, Ipmk, Rmi1, Plekhb1, Tet1, Cers2, Ppp1r14a, Opalin, Zc3hav1l, Ankrd16, Pde8a, mt-Co2, Prr18, Pls1, mt-Nd1, Stx17, Pou2f1, Klk6, Galnt6, Lamtor3l, Gm3239, Fam107a, Csnk2a2ip,
Slain1, Mobp, Tmem229a, Dcx, Nkain1, 6820431F20Rik, mt-Nd6, Paip2b, Slc25a51, Creb5, Grb14, Rhou, Fth1, Dhdh, Abhd4, Mxd4, mt-Co3, Cnep1r1, mt-Atp6, Prdm5, Bche, Traf6, Yod1, Prkaa2, Litaf,
Tmbim1, Prr5l, Upp2, Gm20768, Ddit4, Otud7b, Gjc3, Nmrk1, Smco3, Itgad, Rufy2, mt-Co1, Gm13341, H2-T7, Hif3a, Rflnb, Trf, Plekha3, Styx-ps, Pgrmc2, Fgfr1op2, Sox12, Rnf170, Zfp811, Coa5,
Efhd1, Pwwp2a, Gm7496, Gm42669, Ermn, Serinc5, Septin4, Reep3, Ids, Plekhh1, Vmac, Ankub1, Smim10l1, Rsph4a, Elk1, Ica1l, Sft2d2, Duxf5, Plekha2, Sgk1, Akr1e1, Mal, Ap1ar, Crebrf, Mmachc,
Klf11, Cryab, AW554918, Rwdd3, BC030336, Pogk, Kansl1l, Arrdc3, Hepacam, Mtrnr2l7, Jpt2, Prrg3, Ankib1, Tmem63a, Fa2h, Saa3, mt-Nd3, Ikzf2, Plaat1, Dbndd2, Psat1, Pmp22, mt-Cytb, Zbtb14, Gjb1,
Evi2a, Rnf38, Tmem126b, Zfp229, Nfia, Slc25a23, Tex9, Nrsn1, Cep112, mt-Nd4l, Nek7, 4930447C04Rik, Fam114a2, Aspa, Arl5a, Ikzf4, Glod4, Lrrc17, Akap7, Gm9517, Plaat3, Rffl, Abhd5, mt-Atp8, Tmem183a,
Csrp1, Zcchc24, Anln, Aif1l, Gna12, Atf7, Adamts6, Selenop, Prrg1, mt-Nd2, Lime1, Rbm11, Rasgrp3, Ldlrad3, Pkia, Tspan15, Gm14421, Fam76b, Sike1, Xaf1, Lims1, Mbp, Ska2, Ankef1, Kctd12b,
Gm29216, Cdkl2, Uri1, Amy1, Prox1, Vamp3, Tef, 4930579G24Rik, CH25-588N10.2, Tmem123, Pitpnb, Tmem278, GM42742, Spop, Slc48a1, Apod, Olig1, Zfp280d, Mog, Rassf2, Pdlim2, Ccdc148, Ca2, Gm8281, Kat2b,
Mxi1, Cpm, Zfp960, Ndrg1, Glul, D630023F18Rik, Il33, mt-Nd5, Lpar1, AW549877, Plp1, mt-Nd4, Id3, Zfp784, Clic4, Rgs5, Xiap, Ak3, 2310022B05Rik, Pigl, Zfp644, Aldh1a1, Fcho2, Gng11, Gatm

Gene list: Warm-Sensitive Neuron Markers Phosphotrap GSE80121 1
Study: GSE80121
